Organism: Homo sapiens
Source: Harmonizome dataset CMAP Signatures of Differentially Expressed Genes for Small Molecules
Set type: small molecule perturbation
Association: gene-small molecule associations by differential expression of gene following small molecule perturbation
Measurement: gene expression by microarray

Increased expression (98):
- ZFP36L2 (ZFP36 like 2 zinc finger CCCH-type)
- UNC119 (unc-119 lipid binding chaperone)
- N4BP2L2 (NEDD4 binding protein 2 like 2)
- HSPH1 (heat shock protein family H (Hsp110) member 1)
- KALRN (kalirin RhoGEF kinase)
- KAT5 (lysine acetyltransferase 5)
- ZNF268 (zinc finger protein 268)
- SORBS1 (sorbin and SH3 domain containing 1)
- CDH6 (cadherin 6)
- ABCA1 (ATP binding cassette subfamily A member 1)
- DRD2 (dopamine receptor D2)
- SLC7A5 (solute carrier family 7 member 5)
- HSPB1 (heat shock protein family B (small) member 1)
- NUPR1 (nuclear protein 1, transcriptional regulator)
- PMEPA1 (prostate transmembrane protein, androgen induced 1)
- AMIGO2 (adhesion molecule with Ig like domain 2)
- CXCL3 (C-X-C motif chemokine ligand 3)
- RBMS2 (RNA binding motif single stranded interacting protein 2)
- SATB2 (SATB homeobox 2)
- ETS1 (ETS proto-oncogene 1, transcription factor)
- SYNE3 (spectrin repeat containing nuclear envelope family member 3)
- GPR135 (G protein-coupled receptor 135)
- PHF14 (PHD finger protein 14)
- MNMIP1 (manchette microtubule inner protein 1)
- SLC12A4 (solute carrier family 12 member 4)
- DUSP1 (dual specificity phosphatase 1)
- GRAMD1B (GRAM domain containing 1B)
- HSPA4L (heat shock protein family A (Hsp70) member 4 like)
- GABARAPL1 (GABA type A receptor associated protein like 1)
- GPC3 (glypican 3)
- DDR1-DT (DDR1 divergent transcript)
- ARHGAP44 (Rho GTPase activating protein 44)
- URB1 (URB1 ribosome biogenesis factor)
- IL18R1 (interleukin 18 receptor 1)
- HBEGF (heparin binding EGF like growth factor)
- P4HA2 (prolyl 4-hydroxylase subunit alpha 2)
- SLC12A7 (solute carrier family 12 member 7)
- HIP1 (huntingtin interacting protein 1)
- GPRC5A (G protein-coupled receptor class C group 5 member A)
- PTHLH (parathyroid hormone like hormone)
- DNAJB1 (DnaJ heat shock protein family (Hsp40) member B1)
- PLEKHF1 (pleckstrin homology and FYVE domain containing 1)
- UBXN1 (UBX domain protein 1)
- SERPINH1 (serpin family H member 1)
- ZBTB43 (zinc finger and BTB domain containing 43)
- TACSTD2 (tumor associated calcium signal transducer 2)
- RASGRF1 (Ras protein specific guanine nucleotide releasing factor 1)
- RTEL1 (regulator of telomere elongation helicase 1)
- SNRK (SNF related kinase)
- ZNF787 (zinc finger protein 787)
- SERHL2 (serine hydrolase like 2)
- SPTBN1 (spectrin beta, non-erythrocytic 1)
- ARNT (aryl hydrocarbon receptor nuclear translocator)
- IBSP (integrin binding sialoprotein)
- UBE2B (ubiquitin conjugating enzyme E2 B)
- KCNA6 (potassium voltage-gated channel subfamily A member 6)
- APC2 (APC regulator of Wnt signaling pathway 2)
- PDE12 (phosphodiesterase 12)
- CBS (cystathionine beta-synthase)
- CD79B (CD79b molecule)
- NPM3 (nucleophosmin/nucleoplasmin 3)
- PLK4 (polo like kinase 4)
- RPL10 (ribosomal protein L10)
- ARG2 (arginase 2)
- KRT6A (keratin 6A)
- HSPA6 (heat shock protein family A (Hsp70) member 6)
- APBA3 (amyloid beta precursor protein binding family A member 3)
- HOMER3 (homer scaffold protein 3)
- LOC440895 (two pore channel 3 pseudogene)
- PCDHGB6 (protocadherin gamma subfamily B, 6)
- PRKD1 (protein kinase D1)
- GRTP1 (growth hormone regulated TBC protein 1)
- HSD3B1 (hydroxy-delta-5-steroid dehydrogenase, 3 beta- and steroid delta-isomerase 1)
- TMC6 (transmembrane channel like 6)
- DST (dystonin)
- DNAH17 (dynein axonemal heavy chain 17)
- IL33R (interleukin 33 receptor)
- FCGR2B (Fc gamma receptor IIb)
- CEACAM3 (CEA cell adhesion molecule 3)
- RHOT2 (ras homolog family member T2)
- PPBP (pro-platelet basic protein)
- ZFP36L1 (ZFP36 like 1 zinc finger CCCH-type)
- HEATR6 (HEAT repeat containing 6)
- ZFHX3 (zinc finger homeobox 3)
- DHODH (dihydroorotate dehydrogenase (quinone))
- ZNF440 (zinc finger protein 440)
- DTX2 (deltex E3 ubiquitin ligase 2)
- ZBTB17 (zinc finger and BTB domain containing 17)
- PRDX2 (peroxiredoxin 2)
- PPIL2 (peptidylprolyl isomerase like 2)
- NUP214 (nucleoporin 214)
- THRB (thyroid hormone receptor beta)
- KDM8 (lysine demethylase 8 (putative))
- CELSR3 (cadherin EGF LAG seven-pass G-type receptor 3)
- NRN1 (neuritin 1)
- TTLL5 (tubulin tyrosine ligase like 5)
- PATZ1 (POZ/BTB and AT hook containing zinc finger 1)
- ARHGAP26 (Rho GTPase activating protein 26)

Decreased expression (98):
- NXPH4 (neurexophilin 4)
- CATSPERZ (catsper channel auxiliary subunit zeta)
- LDAF1 (lipid droplet assembly factor 1)
- TXK (TXK tyrosine kinase)
- GPR3 (G protein-coupled receptor 3)
- ST6GALNAC2 (ST6 N-acetylgalactosaminide alpha-2,6-sialyltransferase 2)
- KLHL28 (kelch like family member 28)
- H1-6 (H1.6 linker histone, cluster member)
- H2AC13 (H2A clustered histone 13)
- CHM (CHM Rab escort protein)
- ACAD10 (acyl-CoA dehydrogenase family member 10)
- CRADD (CARD and death domain containing adaptor protein)
- NUP62CL (nucleoporin 62 C-terminal like)
- ZFP30 (ZFP30 zinc finger protein)
- SLC3A1 (solute carrier family 3 member 1)
- FBRS (fibrosin)
- IL4R (interleukin 4 receptor)
- CREB5 (cAMP responsive element binding protein 5)
- PTX3 (pentraxin 3)
- ATAD5 (ATPase family AAA domain containing 5)
- SNRPN (small nuclear ribonucleoprotein polypeptide N)
- RAB3IL1 (RAB3A interacting protein like 1)
- GLCE (glucuronic acid epimerase)
- ZNF225 (zinc finger protein 225)
- TTLL1 (TTL family tubulin polyglutamylase complex subunit L1)
- NFIX (nuclear factor I X)
- SEMA4D (semaphorin 4D)
- LOC390998
- ITGA10 (integrin subunit alpha 10)
- HNRNPA3P1 (heterogeneous nuclear ribonucleoprotein A3 pseudogene 1)
- BEND5 (BEN domain containing 5)
- PALMD (palmdelphin)
- MAGEA3 (MAGE family member A3)
- YPEL1 (yippee like 1)
- ALKBH4 (alkB homolog 4, lysine demethylase)
- LRRC37A4P (leucine rich repeat containing 37 member A4, pseudogene)
- H3C8 (H3 clustered histone 8)
- ZNF671 (zinc finger protein 671)
- OSMR (oncostatin M receptor)
- RECQL4 (RecQ like helicase 4)
- H2AC6 (H2A clustered histone 6)
- RBMS3 (RNA binding motif single stranded interacting protein 3)
- SALL2 (spalt like transcription factor 2)
- H1-3 (H1.3 linker histone, cluster member)
- RSPH14 (radial spoke head 14 homolog)
- FKBP1B (FKBP prolyl isomerase 1B)
- HMGB3P1 (high mobility group box 3 pseudogene 1)
- SGTA (small glutamine rich tetratricopeptide repeat co-chaperone alpha)
- HSD17B8 (hydroxysteroid 17-beta dehydrogenase 8)
- CHRNB1 (cholinergic receptor nicotinic beta 1 subunit)
- LNPEP (leucyl and cystinyl aminopeptidase)
- BCKDHA (branched chain keto acid dehydrogenase E1 subunit alpha)
- H2BC21 (H2B clustered histone 21)
- SLN (sarcolipin)
- KIAA1549L (KIAA1549 like)
- IFT22 (intraflagellar transport 22)
- FBXL15 (F-box and leucine rich repeat protein 15)
- CAMTA2 (calmodulin binding transcription activator 2)
- ASPSCR1 (ASPSCR1 tether for SLC2A4, UBX domain containing)
- POLL (DNA polymerase lambda)
- NTF3 (neurotrophin 3)
- CSRNP3 (cysteine and serine rich nuclear protein 3)
- CNTLN (centlein)
- MANBA (mannosidase beta)
- IL22 (interleukin 22)
- PRKG2 (protein kinase cGMP-dependent 2)
- FAM53B (family with sequence similarity 53 member B)
- MAGEF1 (MAGE family member F1)
- HOXA1 (homeobox A1)
- CWF19L1 (CWF19 like cell cycle control factor 1)
- NABP1 (nucleic acid binding protein 1)
- CDON (cell adhesion associated, oncogene regulated)
- FAM186A (family with sequence similarity 186 member A)
- SCML2 (Scm polycomb group protein like 2)
- GPRIN2 (G protein regulated inducer of neurite outgrowth 2)
- DYNC1I1 (dynein cytoplasmic 1 intermediate chain 1)
- RAB3A (RAB3A, member RAS oncogene family)
- ANP32A-IT1 (ANP32A intronic transcript 1)
- PDE6C (phosphodiesterase 6C)
- H2AC11 (H2A clustered histone 11)
- SRD5A3 (steroid 5 alpha-reductase 3)
- SMARCD3 (SWI/SNF related BAF chromatin remodeling complex subunit D3)
- POMT2 (protein O-mannosyltransferase 2)
- EHHADH (enoyl-CoA hydratase and 3-hydroxyacyl CoA dehydrogenase)
- SENP7 (SUMO specific peptidase 7)
- NT5M (5',3'-nucleotidase, mitochondrial)
- PDK4 (pyruvate dehydrogenase kinase 4)
- FOXC1 (forkhead box C1)
- UEVLD (UEV and lactate/malate dehyrogenase domains)
- FRS2 (fibroblast growth factor receptor substrate 2)
- MRM1 (mitochondrial rRNA methyltransferase 1)
- ARHGEF26 (Rho guanine nucleotide exchange factor 26)
- QSER1 (glutamine and serine rich 1)
- PCYOX1 (prenylcysteine oxidase 1)
- TAGLN3 (transgelin 3)
- CDK3 (cyclin dependent kinase 3)
- SLC20A2 (solute carrier family 20 member 2)
- CYP7B1 (cytochrome P450 family 7 subfamily B member 1)

Gene list: scoulerine-5111
